# tolfenamic acid-1437

Organism: Homo sapiens
Source: Harmonizome dataset CMAP Signatures of Differentially Expressed Genes for Small Molecules
Set type: small molecule perturbation
Association: gene-small molecule associations by differential expression of gene following small molecule perturbation
Measurement: gene expression by microarray

Increased expression (99):
ZNF337, TIMM22, RAB30, PLK4, GPRC5D, SULT1A2, SFTPC, LAIR2, PIEZO1, RHOH, SORT1, CD3E, PPP1R12B, IL27RA, GFOD2, IQCK, DIP2C, LYZL6, FOS, MAP2K6, KCNQ1, HTRA1, PLPPR3, VARS1, TCF20,
RHOD, GPR107, LAD1, PNPLA4, MED16, ATN1, STAC, ST8SIA5, CBFA2T2, BMP15, RPS14, MYL4, GRB7, MAFB, TCAF1, TSPYL2, SLC17A4, GPR27, HFE, GDPD3, NADK, GNAZ, COL5A3, NOL12, COPS2,
KLF6, TMEM97, ZNF518A, APBA2, CASP8, TRIB2, CDKN1A, HLA-DQB1, MLLT10, TM7SF2, ZNF236, HTR1B, PHF24, PXDN, TCF3, HLA-DOA, CA5BP1, MED18, SP140L, ADAMTS12, ACTC1, XRCC3, TMPRSS6, ARHGAP1, EGR4,
MEF2C, ORC3, RAD51D, BCL6, PDCD4, BICDL1, MICALL2, OGFOD2, TCL1A, RNF39, MYL10, OCRL, TK2, H1-3, GLRA2, CD151, SLC29A3, BNIP1, CR1, SNHG14, MPDU1, TMEM74B, ATG4B, TIMM50

Decreased expression (98):
NXPH3 RWDD3 SETMAR RPL26 TMEM267 MAGT1 MAP3K20 CMTR1 CLTCL1 AHR QTRT2 KMT5A MCTP1 TRAC CFAP74 PNRC1 TTF2 CRYBG3 BNIP2 PRELID3B DMXL1 KCTD3 PIK3C2B STK25 TRMT2A
GRPR GRWD1 GTF2H3 WT1-AS RECQL4 CENPT CCDC6 LOC642236 HOMER1 AZI2 SPR SLC7A5 KLHL21 CASZ1 XYLT1 KPTN DDX31 CHSY1 ASCC2 ABHD3 PCK2 MAGOHB ATAT1 RPS4Y1 MORC3
GTF3C5 NUCB2 FKBP2 MEX3C WDR11 PCSK7 MAPK10 DENND4A TSSC4 TRAPPC11 NIP7 PSTPIP1 GNB3 AP1G1 SPC25 SLC38A12 BANP AP1B1 EPM2AIP1 FANCF POGLUT2 RP2 BRIX1 SNX10 CHRNB2
RAB11FIP5 PRKX PLA2G12A ERO1A SLC25A28 RUFY2 SLC9A8 RBMS3 ZNF160 SETD1B PCNX4 ANPEP EP300 SNX15 ORC6 ZCCHC10 TMEM80 ATP8B1 GOLM1 DEF6 CDC37L1 UNC93B1 GUSBP3
